Organism: Homo sapiens
Source: Harmonizome dataset Carcinogenome Chemical Perturbation Carcinogenicity Signatures
Set type: small molecule perturbation
Association: gene-small molecule perturbation associations by differential expression of gene following small molecule perturbation
Measurement: gene expression by L1000 assay

Increased expression (71):
DDIT4, HSPA1A, BAG3, ABCC5, PPARG, ANO1, DNAJB1, LPAR2, PNKP, HSPA1B, CXCL2, LCN2, GPATCH8, AARS1, PCK2, HYOU1, RRS1, MTHFD2, TRIB3, JADE2, UBQLN2, GFPT1, RPL39L, SFTPB, ADGRE5,
CYCS, MAPKAPK5, NUCB2, HSPA6, C2CD2, HERC6, FZD2, HSPH1, SCRN1, HSPB1, CEP57, PMAIP1, DNAJB2, TRIP6, CNPY3, TP53, SLC35B1, C5, DUSP2, GOLT1B, P4HA2, FRS2, TEX10, MCUR1, STATH,
CSRP1, TBP, SH2D2A, RPP30, MAP3K14, GARS1, UFM1, MYC, EIF4EBP1, HERC1, LOC128125814, DNAJB9, FKBP14, PRKD2, TPD52L2, NCBP3, NOC4L, SLC25A14, ALG9, MKLN1, ASNS

Decreased expression (76):
IARS2, ZNF586, CCNB1, ELAC2, SLC35F2, CCDC86, ETFB, TSPAN4, FASTKD5, DNAJA3, CCNB2, NFKBIA, HSD17B11, TRIM9, NT5DC2, TSEN2, FAAP24, CDC25B, SHC3, RRAGC, GEMIN6, AZGP1, CORT, GNAS, MMP15,
SDHB, MAFG, MEPE, MYL9, EIF5, PSRC1, GSTT4, IDH1, LOC124907782, MVP, SNCB, SHCBP1L, PHF13, MELK, ZNRF4, CPNE3, EXD3, NFIX, TERT, NARS2, GRIA3, SLC45A2, KNOP1, MKRN3, CCDC47,
CYP2W1, KIF25, TOLLIP, CDC20, TFDP1, PES1, SNCA, PATJ, TXNDC9, PGAM2, CDH10, HSPB3, MAGEC2, ZNF500, CCT8L2, MSH6, TNFRSF8, SNAP29, ZNF667, KRT3, SAPCD1, ACAA1, DDO, PUF60, PHF7,
MYO9A

Gene set: CRCGN014_HEPG2_3H:K23
geldanamycin 2.5 um perturbation at 3 h in HEPG2 (Carcinogenome)
